trichostatin A-5260
Homo sapiens, Harmonizome dataset CMAP Signatures of Differentially Expressed Genes for Small Molecules

Set type: small molecule perturbation
Association: gene-small molecule associations by differential expression of gene following small molecule perturbation
Measurement: gene expression by microarray

Increased expression (99):
DNAJB4, GLDC, AHNAK2, ZCCHC24, TMCC2, SERPINB5, CDKN2D, HSD17B11, UNC119, ELOVL4, TXNIP, RGS2, SYNE3, OTULINL, ZNF10, ST3GAL5, RAI2, SERPINI1, STXBP1, HEY1, EFNB3, NXN, CCNA1, FKBP1B, DNAJC12,
MLF1, NPC1, RPL3L, CLGN, SLC30A3, MMD, SHFL, RGL1, CORO1A, ACSBG1, TMEM45A, KIF5C, STON1, GLRX, FSCN1, RNASE4, ARMCX2, ZBTB18, WDR19, LIMA1, ZNF204P, ADM, SIRT4, NES, PKNOX2,
FYN, TIMP3, NAP1L3, SLC1A1, CRISPLD2, EPOR, SYT11, CYLD, MAPRE2, ALDOC, GEM, SLC17A7, PDE4DIP, TUFT1, PMEL, DNAI7, GTF2B, ULBP2, DHRS2, ZDHHC11, KIF21B, LARP6, CXADR, SERPINB9, PAIP2B,
RUNDC3B, TBXA2R, LYST, ANG, NRTN, GRK5, CEP112, SELENOP, CYP46A1, DPYSL4, PIK3CD, PRPH, ACSM3, ITM2C, FAM13A, GNAI1, PDP1, RALGPS1, PADI3, SORBS1, ITPR1, BAIAP3, SH3GL3, RND1

Decreased expression (99):
ACKR3 ADNP AEN AP5S1 ASPSCR1 BANP BRINP3 CALHM2 CASD1 CBFA2T3 CCDC170 CCND1 CTCF CTDNEP1 CXCL12 DDX6 DKK1 EFNA1 EGR3 EOGT EVPL FAM30A FJX1 FOXA1 FOXC1
FOXD1 GABPB1 GPR87 GTF2I HERC6 HOXC11 IL15RA INHBB IRS1 IRX5 ITPKB KCNJ3 KCNN4 KEAP1 LRFN4 LTBR LUC7L2 LY6D LY6G5C MCM9 MEPCE MPPED2 MSL1 MYC NIPAL2
NR2F6 NRIP1 NSD1 NT5C OPA3 P2RY6 PHLDA3 POGK PPRC1 PRR15L PRRG4 RASGRP1 RBM23 SEMA4C SETD1B SFMBT1 SH2D4A SLC6A14 SMPD2 SNHG20 SOX12 SREK1 STC2 SUZ12P1 TLCD3A
TMEM268 TRABD TRIB3 TRIM16 TRIM8 TRMT2A TRMT2B TRPS1 TSKU TUBA3C UNKL WDR74 XBP1 YAP1 YJU2 ZBED1 ZBTB1 ZHX2 ZIC1 ZNF652 ZNF668 ZNF692 ZNF787 ZNHIT2
